# Marmesin

Organism: Homo sapiens
Source: Enrichr library LINCS L1000 Chem Pert Consensus Sigs
Set type: genes differentially expressed after treatment with a drug or compound
Resource: https://maayanlab.cloud/sigcom-lincs/#/Download

Up-regulated or higher (245):
ZC3H13, MFAP2, CHST15, WDR76, SEMA4D, ANXA3, BPI, SPOCK1, CHEK1, AZU1, RAPGEF5, CRK, SELENOW, PPP3CA, FXYD3, CTSG, SRGN, ADD3, NPR3, CLIC5, S100P, PAIP2B, DOCK4, NKX2-2, RNASE1,
SCGB2A1, PRKCQ, CDCA4, PMP22, HPRT1, CASP2, SLC43A1, MRPS16, CNOT4, LTF, ADIRF, TPBG, ITGA6, VCAM1, NEMP1, CANX, TMEM50B, SH3BGR, EPCAM, OTULINL, IRX5, DNAJC1, TPD52, COPS7A, RBM34,
ENPP2, COL4A2, ALCAM, PLPP3, TPM4, TTN, SPRR3, CST7, PCSK1, ARHGDIB, ETS2, ASPA, PTPRCAP, NEBL, CAMP, DLX2, C1QB, ATAD2, SERPINI1, LRP2, ODC1, TMEM165, ATG3, BMP4, EVI2A,
TARP, IGFBP2, HPGD, LSM4, DPY19L4, TACSTD2, DNAJA3, DDX39A, TJP2, COL4A5, WFDC1, SLCO4A1, CH25H, MTR, RCHY1, PDE4B, SLC2A5, NDUFA8, SPINT2, PPP5C, UTP14A, KRT19, EFNB2, SLC1A1, CCDC51,
TNFRSF1A, ARPP19, CNP, MMP3, ZNF652, AUTS2, RIDA, C1R, MPHOSPH8, YTHDC1, MOG, DLD, IFRD2, ID3, RC3H2, DEFA4, PALLD, STOM, BANP, CA2, CXCL14, TNS3, NAT1, EPAS1, TNNC1,
LRRC1, PTPRN2, LSM5, MAG, GINS1, SEPHS1, STAB1, NCBP1, PLEKHA5, PRODH, NINJ2, MGAM, TFF3, EIF5A, RETN, NRCAM, TPSB2, SH3YL1, TPSAB1, NTRK2, GGH, LRIG1, LPAR1, AQP3, BIN1,
PTER, NUP85, SLC31A2, AOC1, ID1, INTS6, ADAM28, SCUBE2, PTGDS, BMI1, ALOX5AP, SCARB2, PDGFC, HAT1, ELN, FST, KLK6, TXNIP, EIF2S3, TGFBR2, FABP5, STK26, CHN2, KCNJ15, S100A8,
MLC1, TSPAN13, TRAM1, CORO1A, DAB2, ABCG1, PRTN3, CDC20, RCN2, SLC39A8, SCRG1, FBLN5, SPON1, EPB41L4B, CLC, TCIM, FKBP5, MMP10, SYT1, GPR37, SLC15A2, ERG, DAAM2, RCC1, CCNE2,
CLIC4, WAPL, FOLR1, CPA3, MAP7, CEACAM8, SMC4, TIAM1, FARSA, IGLL1, IGHMBP2, ADI1, HINT1, RGCC, RHOD, MRPL57, BIK, APBB2, NNMT, RB1, GRK2, PUF60, PTBP3, STX1A, ESRP1,
COMP, ZHX2, ENPP4, TCN1, FAM107A, ENOPH1, CCNA2, ITGAV, C1QA, C1S, TCTA, APLP1, KLF5, CD69, ELANE, TCF12, SELENOP, FRZB, DNAJA1, CD9

Down-regulated or lower (248):
ACADVL, ACAT2, ACSL1, ACTG2, ADCY1, ADGRL2, ADM, AKAP12, AKR1B10, AKT3, ALDH2, AMIGO2, AMT, ANKRD10, ANXA1, AOC3, AP1S2, APBA2, ARAP3, ARG2, ARHGEF40, ARMCX1, ATF3, ATP6V1D, ATXN1,
BCHE, BEX1, BEX4, BHLHE40, BPIFA1, C5AR1, CAPN2, CCR2, CD44, CD55, CDH2, CDK19, CDK5RAP3, CDKN2C, CEACAM7, CHFR, CHP1, CKB, CNN1, CNN3, COCH, COL15A1, COL1A2, COL6A1, CS,
CST3, CTH, CTSZ, CTTN, CYP1B1, CYP51A1, DCT, DHRS9, DMD, DPYD, DPYSL4, DUSP5, DVL3, EDNRB, EFNA5, EFNB3, EHD3, ELOVL2, ELOVL5, EMP3, ENO2, ETV5, EVI5, F5, FADS1,
FAM131A, FAM13A, FGB, FGG, FILIP1L, FOSB, FOSL2, FSD1, FZD6, GABBR1, GABRP, GAS7, GNAS, GOLGA8A, GOLM1, GREB1, GSDME, GTPBP2, GULP1, GYG2, HDAC9, HMGCS1, HS3ST3A1, HSD3B2, IDH1,
IFI44, IGF2BP3, IGFBP1, INA, IRF9, ISYNA1, KCNN2, KDM3A, KLHL3, KRT15, KRT81, LAP3, LAT2, LBH, LGALS3, LMO2, LPAR6, LRP12, LRRC49, MAB21L1, MAFB, MAOA, MAP2K2, MAPKAPK5, MARCKS,
MBOAT7, MEIS2, MFSD1, MICAL1, MKNK2, MLF1, MPP1, MPPED2, MS4A1, MSMO1, MT1E, MT1G, MT1X, MTMR11, MX1, MXI1, NBEA, NCAM1, NCF2, NEFM, NEU1, NID1, NINL, NR4A1, NSG1,
NT5DC2, NUDT11, NUPR1, OAS2, OPN3, OXTR, PAEP, PCGF2, PCNA, PCP4, PDGFRL, PEG10, PEG3, PFKM, PGAM1, PHKA1, PIM1, PIR, PLAAT1, PLAT, PLIN1, PMEL, POSTN, PRKCA, PRKD1,
PSMD2, PTGER3, PTGIS, QPCT, RAP2B, RARRES1, RBP1, RDH11, REC8, RELN, RERE, RGS4, RGS5, RHBDF1, RHOQ, RNPEP, ROBO1, RORA, S100A10, SALL2, SAMD4A, SCG2, SERPINB2, SEZ6L2, SF3A2,
SFRP1, SGK1, SH2B3, SHOX2, SLC35G2, SLC6A8, SMARCA1, SOAT1, SPARC, SPRY1, SQLE, SRC, SRRM2, STUB1, SULT1A1, SUN1, SYNM, TCEAL9, TDO2, TENM1, TFPI2, TFRC, THAP10, THBS2, TLN1,
TM4SF4, TMEM158, TMEM255A, TMOD1, TMSB15A, TRIB3, TRIM2, TUBB2A, TUBB2B, TUSC3, TYR, UBE2D1, UCHL1, VASP, VCAN, VDR, VEGFA, VIM, VLDLR, ZDHHC7, ZNF331, ZNF419, ZNF432
